BRD-K83336168_-666_MCF7_24.0_h_10.0_um
Homo sapiens, Harmonizome dataset LINCS L1000 CMAP Signatures of Differentially Expressed Genes for Small Molecules

Set type: small molecule perturbation
Association: gene-small molecule associations by differential expression of gene following small molecule perturbation
Measurement: gene expression by L1000 assay

Increased expression (39):
- 1060P11.3
- ADA2 (adenosine deaminase 2)
- ATF3 (activating transcription factor 3)
- BTG3 (BTG anti-proliferation factor 3)
- CAV1 (caveolin 1)
- CKB (creatine kinase B)
- CPA3 (carboxypeptidase A3)
- CSRP2 (cysteine and glycine rich protein 2)
- CXCR4 (C-X-C motif chemokine receptor 4)
- DPYSL3 (dihydropyrimidinase like 3)
- ECM1 (extracellular matrix protein 1)
- EIF4A1 (eukaryotic translation initiation factor 4A1)
- ELANE (elastase, neutrophil expressed)
- FABP1 (fatty acid binding protein 1)
- FOS (Fos proto-oncogene, AP-1 transcription factor subunit)
- GAS6 (growth arrest specific 6)
- GBP1 (guanylate binding protein 1)
- H2BC8 (H2B clustered histone 8)
- H3-3B (H3.3 histone B)
- HMOX1 (heme oxygenase 1)
- HSPA1A (heat shock protein family A (Hsp70) member 1A)
- HSPA6 (heat shock protein family A (Hsp70) member 6)
- ID4 (inhibitor of DNA binding 4)
- IER5 (immediate early response 5)
- IGFBP7 (insulin like growth factor binding protein 7)
- JUN (Jun proto-oncogene, AP-1 transcription factor subunit)
- KCNMA1 (potassium calcium-activated channel subfamily M alpha 1)
- LOC100505650
- MT1F (metallothionein 1F)
- MT1X (metallothionein 1X)
- PAWR (pro-apoptotic WT1 regulator)
- PRTN3 (proteinase 3)
- RGCC (regulator of cell cycle)
- SERPINA1 (serpin family A member 1)
- TCF4 (transcription factor 4)
- TGFB1I1 (transforming growth factor beta 1 induced transcript 1)
- TMEM158 (transmembrane protein 158)
- UPF3A (UPF3A regulator of nonsense mediated mRNA decay)
- ZDHHC11 (zDHHC palmitoyltransferase 11)

Decreased expression (68):
- ARL6IP5 (ARF like GTPase 6 interacting protein 5)
- ARMCX6 (armadillo repeat containing X-linked 6)
- ARPC5 (actin related protein 2/3 complex subunit 5)
- ARPP19 (cAMP regulated phosphoprotein 19)
- ATF1 (activating transcription factor 1)
- B3GNT1
- BAMBI (BMP and activin membrane bound inhibitor)
- CA12 (carbonic anhydrase 12)
- CCNA2 (cyclin A2)
- CCNG2 (cyclin G2)
- CD164 (CD164 molecule)
- CD58 (CD58 molecule)
- CDK19 (cyclin dependent kinase 19)
- CHSY1 (chondroitin sulfate synthase 1)
- CMTM6 (CKLF like MARVEL transmembrane domain containing 6)
- COMMD8 (COMM domain containing 8)
- CPNE3 (copine 3)
- CYB561 (cytochrome b561)
- CYP1B1 (cytochrome P450 family 1 subfamily B member 1)
- DCK (deoxycytidine kinase)
- DCPH1 (damage control phosphatase 1)
- ERBB3 (erb-b2 receptor tyrosine kinase 3)
- FOXA1 (forkhead box A1)
- GATA3 (GATA binding protein 3)
- GMFB (glia maturation factor beta)
- GNPTAB (N-acetylglucosamine-1-phosphate transferase subunits alpha and beta)
- GOLPH3L (golgi phosphoprotein 3 like)
- HNMT (histamine N-methyltransferase)
- HSPA13 (heat shock protein family A (Hsp70) member 13)
- IER3 (immediate early response 3)
- IMP3 (IMP U3 small nucleolar ribonucleoprotein 3)
- LAMTOR3 (late endosomal/lysosomal adaptor, MAPK and MTOR activator 3)
- MAP3K8 (mitogen-activated protein kinase kinase kinase 8)
- MAPK6 (mitogen-activated protein kinase 6)
- MED28 (mediator complex subunit 28)
- MGAT2 (alpha-1,6-mannosyl-glycoprotein 2-beta-N-acetylglucosaminyltransferase)
- MGP (matrix Gla protein)
- MINDY1 (MINDY lysine 48 deubiquitinase 1)
- MYC (MYC proto-oncogene, bHLH transcription factor)
- NBN (nibrin)
- NCOA3 (nuclear receptor coactivator 3)
- NFKBIA (NFKB inhibitor alpha)
- NRIP1 (nuclear receptor interacting protein 1)
- PCNA (proliferating cell nuclear antigen)
- PIK3C2B (phosphatidylinositol-4-phosphate 3-kinase catalytic subunit type 2 beta)
- PLEKHF2 (pleckstrin homology and FYVE domain containing 2)
- POP4 (POP4 ribonuclease P/MRP subunit)
- PRSS23 (serine protease 23)
- PTGES (prostaglandin E synthase)
- RARRES1 (retinoic acid receptor responder 1)
- RCN2 (reticulocalbin 2)
- RNASE4 (ribonuclease A family member 4)
- RNF139 (ring finger protein 139)
- RYBP (RING1 and YY1 binding protein)
- SLC19A2 (solute carrier family 19 member 2)
- SLC39A6 (solute carrier family 39 member 6)
- SLC4A4 (solute carrier family 4 member 4)
- SOX4 (SRY-box transcription factor 4)
- SUV39H1 (SUV39H1 histone lysine methyltransferase)
- TBC1D9 (TBC1 domain family member 9)
- TFPI (tissue factor pathway inhibitor)
- TLE1 (TLE family member 1, transcriptional corepressor)
- TM2D3 (TM2 domain containing 3)
- TMEM168 (transmembrane protein 168)
- TSPAN6 (tetraspanin 6)
- TXNDC9 (thioredoxin domain containing 9)
- UGCG (UDP-glucose ceramide glucosyltransferase)
- UGT2B28 (UDP glucuronosyltransferase family 2 member B28)
